Organism: Homo sapiens
Source: CM4AI KOLF21J CRISPRi Gene Perturbation Atlas, Harmonizome

Up-regulated genes (194):
ABCC9, ABHD13, ACTL7A, ACTR3C, ADAT3, ADRB1, ALOX15B, ANKAR, ANKK1, ANP32A, APOB, APOF, AQP3, ARHGEF38, ASCL4, ASTL, BBS12, BCL7B, BRDT, C1orf105, C2CD4D, CCDC166, CCDC195, CCN6, CCR3,
CDKN3, CEBPE, CFAP184, CFHR4, CFI, CHST5, CLIC1, CNR2, COIL, COX7A1, CPA2, CRHBP, CRLF1, CRYBB2, CRYGA, CTAG2, CTSF, CYP2E1, CYP4B1, DEPP1, DMP1, DNAAF8, DPCD, DQX1, DSPP,
DTHD1, EGR2, EGR3, EIF2S3, EIF4ENIF1, EMCN, F13B, F7, FABP1, FABP12, FAM186B, FATE1, FETUB, FRYL, GAL3ST2, GLT8D1, GOLGA6D, GOLGA8T, GP1BB, GPBAR1, GPN3, GPR87, GPRC5A, GRAPL, GREP1,
GTF2H3, H3C1, HLA-DMA, HTD2, HTR3D, IFIT3, IFNE, ITIH6, KASH5, KCNA2, KCNA5, KCNJ16, KIF12, KIF26B, KLHL6, KLK15, LY6K, MAGEA12, MAGED4, MAGIX, MAJIN, MAP3K7CL, MGAT4D, MIA, MMACHC,
MMP12, MMP20, MRLN, MRPL27, MUC1, MUC15, MYZAP, NAA11, NADK, NAT14, NID2, NR4A3, ONECUT3, OR2A1, OR2J3, OR52E5, OTOP2, OTUD6A, PCDHGA2, PCSK2, PDCD1LG2, PGA5, PGBDF, PIWIL1, PLAAT2,
PLCD4, PMP2, PPP2R2C, PRG4, PRODH2, PRPH, PSG9, PSORS1C2, PTPRS, RASSF6, RPL28, RPL36, RTTN, SAMD5, SBK3, SCRT2, SERPINB7, SHE, SIGLECL1, SLC30A4, SLC39A12, SLC7A3, SLC7A4, SPATA31G1, SPDEF,
SPNS3, SS18L1, STK36, TAB2, TACR2, TAFA3, TCF21, TCF23, TCIM, TDRD10, TEKT5, TERB2, TGM7, THBD, THEM5, THRSP, TLE6, TMED1, TMEM102, TMEM165, TMEM229A, TRAF4, TRPC7, TRPM1, TSGA13,
TSLIG2, TSPO2, TTC24, TYR, UCP1, UCP3, UNC13C, URGCP, VSTM5, WDFY1, WT1, YIF1A, ZNF362, ZNF418, ZNF441, ZNF534, ZNF541, ZNF556, ZNF790

Silenced gene: TCTN3
